# B3GAT1

Organism: Homo sapiens
Source: CM4AI KOLF21J CRISPRi Gene Perturbation Atlas, Harmonizome

Up-regulated genes (241):
ATP5MGL, SLC4A1, TBC1D22A, CFAP74, RENBP, PKD2L1, GPR82, GJC2, ZNF436, PARP10, XAF1, MSANTD1, BSND, FSIP1, WFDC6, GPR26, FAM221B, PTGDS, EPCIP, ILDR2, RABEPK, IL1R1, MIP, CNTF, MRPL53,
C1QTNF9, HSPA1L, RICTOR, CNOT6, EPHA10, ICAM4, SHISA8, FTO, HEY2, SLC30A2, C6orf58, CDC25B, MC1R, TREM1, TLR2, IRF7, CLEC9A, PON1, SND1, C2CD4B, DHRS2, ARR3, DIPK2B, RANBP9, ANAPC2,
RNF175, HEATR9, TINF2, PRPF6, PSD4, LMX1A, HTR1B, PTPRB, GYPB, SPAG6, GFER, CEMP1, GALNT15, KHDC1L, DNAJC5, UGT1A8, TAS2R4, TNS2, TMEM86A, SIX3, RBAK, VIT, ATAD5, LCNL1, AQP4,
SHBG, CARD18, KAT5, HUS1B, OR56B4, ASB10, HSPA2, LGALS9, FKBP6, MFAP3, IDO2, SLC22A6, BSPH1, LPO, GARIN1A, RGPD1, VSTM2L, GPRC5A, SERBP1, RNF207, GPAT2, LCT, DRC5, ROBO4, SMIM45,
HCN3, SERTAD4, WDFY4, CLIC3, ULBP3, C8orf74, STAU1, PAPOLB, KCNH1, HIPK4, HORMAD2, ZCCHC18, SLC30A4, CMPK2, SKIL, NPIPA9, HIF1A, KLK7, GBA3, VMA12, KLK15, GAL3ST1, IRX1, WFDC10B, ZNF768,
KLC2, PDZD7, NXPE2, ASB4, PRSS36, NMUR2, AXDND1, PCDHGA12, RETSAT, IL31RA, ZNF770, CTXND1, MFSD6L, IPO8, ARHGDIB, PRDM6, ASB18, TM4SF1, REG4, TMEM52B, TIPE2, MEGF8, FAM163A, TNFSF15, ACKR3,
TBPL2, STAB1, C5AR1, TRPV6, TRHR, UNC45B, XK, CPO, AKAP19, TMT1B, APOL3, LRRC55, PBK, SLC39A4, DBX2, IDUA, MAPT, FGF9, PER2, BCAS1, KLB, RPP30, PTPRQ, VPS13D, LILRA1,
QRFP, TMEM233, CMTM5, ZC3H18, SLC51B, ANKRD61, HEATR4, CNTD1, C9orf152, NHLH1, SLC22A9, HSD17B1, DOK7, KLHL15, MLC1, VMA22, GPRASP3, SCN10A, NPIPB4, MAPK8IP1, ARFGAP3, GMNC, HRH3, LRRC63, CCR6,
PTPN22, C8orf48, NPY2R, OVOL1, FAM177B, RGPD3, SMPD3, NUP50, NR5A1, SPACDR, TCAP, STOML1, CYP3A7, MDGA1, GJB2, ZC2HC1B, TMPRSS11E, GNRH1, GPR68, DNAJC22, PALM3, TMPRSS15, FCER1G, H2BK1, NOX1,
NKX3-1, CLDN12, POSTN, HKDC1, PFKFB1, TRAPPC6A, PCDH20, GTF2IRD2B, AOC3, KLLN, COX7A1, MLN, CALCA, HSD3B7, SSTR1, SLC46A2
